SA-1921574
Homo sapiens, Harmonizome dataset LINCS L1000 CMAP Chemical Perturbation Consensus Signatures

Set type: small molecule perturbation
Association: gene-small molecule associations by differential expression of gene following small molecule perturbation
Measurement: gene expression by L1000 assay

Increased expression (1):
- IKZF1 (IKAROS family zinc finger 1)
